Organism: Homo sapiens
Source: Harmonizome dataset Tahoe Therapeutics Tahoe 100M Perturbation Atlas
Set type: drug perturbation
Association: gene-drug perturbation associations by differential expression of gene following drug perturbation
Measurement: gene expression by RNA-seq

Increased expression (100):
PPP1R15A, ABTB2, HNRNPA1, KRT18, DSPP, HSP90B1, ARIH1, STAT1, APLP2, HIVEP2, HSPA8, FLNA, SMAD3, RPS4X, MYO1E, VCL, ZSWIM6, PARP14, EIF2AK2, FNDC3B, FAM107B, SPTAN1, RPL13A, MYH9, PLEC,
NCEH1, SP100, RPS6, RNF213, HSP90AA1, GFPT1, SHB, CANX, EEF1G, ATF4, RPL19, RABGEF1, CEMIP2, CRIM1, MYH14, KRT19, FZR1, STC2, STX5, RIGI, HYOU1, HKDC1, RPLP1, TNFRSF21, WWOX,
HELZ2, CTBP2, RPL14, NEBL, PMEPA1, CEP250, INTS6, HSPD1, BLCAP, PPP6R1, VEGFA, SSBP3, OGFR, RPL4, SIK3, TNRC6B, PDXDC1, SEPTIN9, CLIP2, GOLGB1, RPS26, P4HB, ERO1B, ETV6, LIMA1,
RPS2, PPP1R13B, DNAJC3, OAS3, EXT1, ATP2B1, MAN1A1, RND3, TUFT1, DIAPH1, SND1, PIK3R3, SMAD2, DLGAP4, RBM3, UBAP2, KAT6B, PTGES2, ANKRD11, SPTBN1, RPL12, HNRNPUL2, NFE2L1, KHDRBS3, CREB3L2

Decreased expression (100):
- GPRC5A (G protein-coupled receptor class C group 5 member A)
- DCBLD2 (discoidin, CUB and LCCL domain containing 2)
- PTMA (prothymosin alpha)
- TMSB10 (thymosin beta 10)
- UBC (ubiquitin C)
- CTNNB1 (catenin beta 1)
- KRT8 (keratin 8)
- MAML2 (mastermind like transcriptional coactivator 2)
- EZR (ezrin)
- SCD (stearoyl-CoA desaturase)
- VMP1 (vacuole membrane protein 1)
- SNX9 (sorting nexin 9)
- DLG1 (discs large MAGUK scaffold protein 1)
- TMEM123 (transmembrane protein 123)
- CCND1 (cyclin D1)
- FAM3C (FAM3 metabolism regulating signaling molecule C)
- STT3B (STT3 oligosaccharyltransferase complex catalytic subunit B)
- IMMP2L (inner mitochondrial membrane peptidase subunit 2)
- ANXA2 (annexin A2)
- EGR1 (early growth response 1)
- FTL (ferritin light chain)
- PUM2 (pumilio RNA binding family member 2)
- AHNAK (AHNAK nucleoprotein)
- ARHGAP12 (Rho GTPase activating protein 12)
- ZMYND8 (zinc finger MYND-type containing 8)
- EIF4A2 (eukaryotic translation initiation factor 4A2)
- SLC20A1 (solute carrier family 20 member 1)
- ITGB1 (integrin subunit beta 1)
- ITGA6 (integrin subunit alpha 6)
- THOC2 (THO complex subunit 2)
- TOP1 (DNA topoisomerase I)
- FRMD5 (FERM domain containing 5)
- PERP (p53 apoptosis effector related to PMP22)
- RPS27A (ribosomal protein S27a)
- BIRC6 (baculoviral IAP repeat containing 6)
- SLC38A1 (solute carrier family 38 member 1)
- P4HA1 (prolyl 4-hydroxylase subunit alpha 1)
- BCL2L1 (BCL2 like 1)
- CCNL1 (cyclin L1)
- TAX1BP1 (Tax1 binding protein 1)
- SLC2A1 (solute carrier family 2 member 1)
- NFIA (nuclear factor I A)
- SERPINE2 (serpin family E member 2)
- KMT2E (lysine methyltransferase 2E (inactive))
- IER3 (immediate early response 3)
- ROCK2 (Rho associated coiled-coil containing protein kinase 2)
- SDK1 (sidekick cell adhesion molecule 1)
- S100A6 (S100 calcium binding protein A6)
- CTNNA1 (catenin alpha 1)
- B4GALT5 (beta-1,4-galactosyltransferase 5)
- TMCC1 (transmembrane and coiled-coil domain family 1)
- ANKRD28 (ankyrin repeat domain 28)
- NDRG1 (N-myc downstream regulated 1)
- YWHAZ (tyrosine 3-monooxygenase/tryptophan 5-monooxygenase activation protein zeta)
- ZNF207 (zinc finger protein 207)
- POLR2A (RNA polymerase II subunit A)
- TAF1D (TATA-box binding protein associated factor, RNA polymerase I subunit D)
- TCERG1 (transcription elongation regulator 1)
- EHBP1 (EH domain binding protein 1)
- ARL6IP1 (ARL6 interacting reticulophagy regulator 1)
- POTEF (POTE ankyrin domain family member F)
- RBM39 (RNA binding motif protein 39)
- KDM7A (lysine demethylase 7A)
- ZMYM2 (zinc finger MYM-type containing 2)
- NF1 (neurofibromin 1)
- RTN4 (reticulon 4)
- ITGB4 (integrin subunit beta 4)
- PTPN12 (protein tyrosine phosphatase non-receptor type 12)
- CALM2 (calmodulin 2)
- PKM (pyruvate kinase M1/2)
- GARS1 (glycyl-tRNA synthetase 1)
- ELF3 (E74 like ETS transcription factor 3)
- ATP1A4 (ATPase Na+/K+ transporting subunit alpha 4)
- ECT2 (epithelial cell transforming 2)
- TM9SF3 (transmembrane 9 superfamily member 3)
- MKLN1 (muskelin 1)
- SPDYA (speedy/RINGO cell cycle regulator family member A)
- CD2AP (CD2 associated protein)
- WSB1 (WD repeat and SOCS box containing 1)
- CDC42BPA (CDC42 binding protein kinase alpha)
- ACTR2 (actin related protein 2)
- SBF2 (SET binding factor 2)
- SRPK2 (SRSF protein kinase 2)
- ARHGAP5 (Rho GTPase activating protein 5)
- MAP1LC3B (microtubule associated protein 1 light chain 3 beta)
- ZFAND3 (zinc finger AN1-type containing 3)
- RNF43 (ring finger protein 43)
- LUC7L3 (LUC7 like 3 pre-mRNA splicing factor)
- SLC25A36 (solute carrier family 25 member 36)
- PCBP2 (poly(rC) binding protein 2)
- AGAP1 (ArfGAP with GTPase domain, ankyrin repeat and PH domain 1)
- BRWD1 (bromodomain and WD repeat domain containing 1)
- SETD5 (SET domain containing 5)
- HIBADH (3-hydroxyisobutyrate dehydrogenase)
- NUDT4 (nudix hydrolase 4)
- ESYT2 (extended synaptotagmin 2)
- FOS (Fos proto-oncogene, AP-1 transcription factor subunit)
- USP34 (ubiquitin specific peptidase 34)
- LOC112694756 (uncharaterized LOC112694756)
- S100A10 (S100 calcium binding protein A10)

Gene set: Elimusertib hydrochloride_SW1417
Elimusertib hydrochloride perturbation in SW1417 cell line (Tahoe Therapeutics)
